# nocodazole-2076

Organism: Homo sapiens
Source: Harmonizome dataset CMAP Signatures of Differentially Expressed Genes for Small Molecules
Set type: small molecule perturbation
Association: gene-small molecule associations by differential expression of gene following small molecule perturbation
Measurement: gene expression by microarray

Increased expression (99):
- PER1 (period circadian regulator 1)
- PPP4R3B (protein phosphatase 4 regulatory subunit 3B)
- APBB1 (amyloid beta precursor protein binding family B member 1)
- SMG7 (SMG7 nonsense mediated mRNA decay factor)
- GIT1 (GIT ArfGAP 1)
- RPL28 (ribosomal protein L28)
- DGCR11 (DiGeorge syndrome critical region gene 11)
- SMIM7 (small integral membrane protein 7)
- PROC (protein C, inactivator of coagulation factors Va and VIIIa)
- HLA-E (major histocompatibility complex, class I, E)
- PRKRIP1 (PRKR interacting protein 1)
- TRPV1 (transient receptor potential cation channel subfamily V member 1)
- SGCB (sarcoglycan beta)
- CORO2A (coronin 2A)
- TAT (tyrosine aminotransferase)
- NR4A1 (nuclear receptor subfamily 4 group A member 1)
- SLC39A9 (solute carrier family 39 member 9)
- NAA80 (N-alpha-acetyltransferase 80, NatH catalytic subunit)
- ZNF358 (zinc finger protein 358)
- LOC257152
- SULT1A2 (sulfotransferase family 1A member 2)
- PPARD (peroxisome proliferator activated receptor delta)
- PI4K2A (phosphatidylinositol 4-kinase type 2 alpha)
- LHPP (phospholysine phosphohistidine inorganic pyrophosphate phosphatase)
- HOXC8 (homeobox C8)
- MED22 (mediator complex subunit 22)
- ALOX12P2 (arachidonate 12-lipoxygenase pseudogene 2)
- FSD1 (fibronectin type III and SPRY domain containing 1)
- ERMAP (erythroblast membrane associated protein (Scianna blood group))
- ZNF93 (zinc finger protein 93)
- SMC1A (structural maintenance of chromosomes 1A)
- C5 (complement C5)
- TSPOAP1 (TSPO associated protein 1)
- CDKL3 (cyclin dependent kinase like 3)
- MRNIP (MRN complex interacting protein)
- DEPP1 (DEPP autophagy regulator 1)
- TMEM70 (transmembrane protein 70)
- ARL3 (ARF like GTPase 3)
- GUCY1B2 (guanylate cyclase 1 soluble subunit beta 2 (pseudogene))
- MYRF (myelin regulatory factor)
- TPM2 (tropomyosin 2)
- BCL2L1 (BCL2 like 1)
- CWH43 (cell wall biogenesis 43 C-terminal homolog)
- LIME1 (Lck interacting transmembrane adaptor 1)
- KCTD7 (potassium channel tetramerization domain containing 7)
- NR4A2 (nuclear receptor subfamily 4 group A member 2)
- LOC157562
- C6orf47 (chromosome 6 open reading frame 47)
- SUGP1 (SURP and G-patch domain containing 1)
- ADAM22 (ADAM metallopeptidase domain 22)
- APOA4 (apolipoprotein A4)
- GRAMD1B (GRAM domain containing 1B)
- SLC68A1 (solute carrier family 68 member 1)
- CLK1 (CDC like kinase 1)
- CBX8 (chromobox 8)
- FGF1 (fibroblast growth factor 1)
- CYP4F11 (cytochrome P450 family 4 subfamily F member 11)
- LRRK1 (leucine rich repeat kinase 1)
- ZDHHC8BP (ZDHHC8B, pseudogene)
- PARVB (parvin beta)
- KRT16 (keratin 16)
- ATP2C2 (ATPase secretory pathway Ca2+ transporting 2)
- ARMC8 (armadillo repeat containing 8)
- PDE4DIP (phosphodiesterase 4D interacting protein)
- SLC30A5 (solute carrier family 30 member 5)
- EDAR (ectodysplasin A receptor)
- THBS1 (thrombospondin 1)
- SMOX (spermine oxidase)
- ATG5 (autophagy related 5)
- TNS4 (tensin 4)
- CEP72 (centrosomal protein 72)
- LINC00260 (long independently transcribed non-coding RNA 260)
- STOML1 (stomatin like 1)
- WDR4 (WDR4 tRNA N7-guanosine methyltransferase non-catalytic subunit)
- C1QL1 (complement C1q like 1)
- TSFM (Ts translation elongation factor, mitochondrial)
- FOXA2 (forkhead box A2)
- GPR107 (G protein-coupled receptor 107)
- SEZ6L (seizure related 6 homolog like)
- FNDC4 (fibronectin type III domain containing 4)
- ZNF180 (zinc finger protein 180)
- VGLL3 (vestigial like family member 3)
- HCFC1R1 (host cell factor C1 regulator 1)
- GSK3A (glycogen synthase kinase 3 alpha)
- N4BP2L2 (NEDD4 binding protein 2 like 2)
- LRP3 (LDL receptor related protein 3)
- PCOTH (prostate and testis expressed opposite C1QTNF9B and MIPEP)
- KDM6A (lysine demethylase 6A)
- PLA2G6 (phospholipase A2 group VI)
- WDR33 (WD repeat domain 33)
- LMTK1 (lemur tail kinase 1)
- RSL1D1 (ribosomal L1 domain containing 1)
- SYNGR3 (synaptogyrin 3)
- UBXN1 (UBX domain protein 1)
- FST (follistatin)
- ITGB1 (integrin subunit beta 1)
- RBM19 (RNA binding motif protein 19)
- DVL2 (dishevelled segment polarity protein 2)
- ABCF2 (ATP binding cassette subfamily F member 2)

Decreased expression (99):
AARSD1, ABTB2, ACVR1, ADGRA3, AFAP1, AKR1B1, ANKRD40, ARHGAP12, ARMCX5, B3GNT2, BCLAF1, BCOR, CD70, CDC37L1, CEP70, CEP97, CHML, CHRNA5, CLPX, CTNNBL1, DCBLD2, DDX60, DENND2B, DHX35, DIXDC1,
DOCK1, DPYD, DYNC1I1, EIF2S3, EMC2, ERCC8, EXOC5, F3, FBXL6, FLCN, GLT8D2, GPRC5C, GUCY1A1, HAS2, HOXC13, HP1BP3, HSPA4L, HSPB8, KPNA4, LMNB1, LPAR6, MAP4K2, MNX1, MPDZ, MSANTD2,
MSL1, MTERF1, NSMAF, NUP42, NXPE3, OTUB2, PACSIN3, PAQR3, PARD6A, PDK1, PGCKA1, PITPNM1, POLA2, POLD4, POLR2J2, PTPN13, PTPN4, PTPN9, REV3L, SCYL2, SECISBP2, SLC39A7, SPC25, SRBD1, STEEP1,
SUPT3H, TASP1, TBL1XR1, TCTA, TCTN2, TIGAR, TIMM10B, TIPIN, TMEM115, TMEM131, TMEM260, TMOD3, TRAPPC12, TSPAN15, TTPAL, TUBA4A, UBAC1, UBIAD1, UTP6, UVRAG, XPA, ZNF124, ZNF35, ZNF8
